Organism: Homo sapiens
Source: Harmonizome dataset Tahoe Therapeutics Tahoe 100M Perturbation Atlas
Set type: drug perturbation
Association: gene-drug perturbation associations by differential expression of gene following drug perturbation
Measurement: gene expression by RNA-seq

Increased expression (100):
VEGFA, IGFBP3, HMGA2, NDRG1, ITGA2, MT2A, SMAD3, RABGEF1, FAM13A, GRB10, P4HA1, DOCK5, AKAP12, MAGI2, COL7A1, PDE4D, ANGPTL4, P4HB, B2M, SERPINE1, PCBP2, PLOD2, NAP1L1, TTC3, HLA-B,
LRRFIP1, RPS12, CAMK1D, STC1, TPT1, ITPR1, PABPC1, RPS8, ANKRD36, LOXL2, IGF2BP2, SLC6A6, RBPJ, FTH1, BNIP3, ABTB2, NFAT5, SLC5A3, ADM, BNIP3L, CALU, ANTXR2, DDIT3, GFPT2, RPL28,
RPL36, RPL37A, HLA-C, RPS3, SEPTIN9, ERO1A, NAV2, NPAS2, TGFB1, RPL35A, ZNF292, SYT1, G0S2, SERPINE2, SYNJ2, MCL1, ADAM28, EFNA5, MAP2K1, PYGL, SGIP1, GOLGA4, LGALS3, ZNF638, FOS,
RAI14, RPS13, MAML3, APLP2, JUN, INTS6, HLA-A, IFI6, TMSB4X, RPS29, PITPNC1, ANXA1, RARB, AMPD3, MACF1, MMP14, STXBP1, MT1X, GFPT1, ADD3, FBXL17, WSB1, UBE2E1, NFATC2, NHSL1

Decreased expression (100):
OSMR FNDC3B CD55 HIF1A FN1 CXCL8 HSPA5 SOD2 VIM TMSB10 KYNU SCD DST NPC1 NCOA7 MYC NRG1 CSGALNACT1 BRIP1 RPL4 NEDD4L VCL ZBTB20 EDIL3 MAP4
PKM ITGB1 CTNND1 RAB27B PSD3 RBM39 RPLP1 RAD51B TPM4 SEMA3A ARHGAP5 IL6ST AKAP13 LMAN1 YWHAZ COL12A1 SBF2 SREBF2 TFPI RNF24 TNNC1 CDCP1 USP34 DLG1 DYNC1H1
PALM2AKAP2 ANKRD17 PTGS2 INPP4B BZW1 BMAL2 ANK3 GALNT2 ZBTB38 TMEM131 CDH13 HSP90AB1 MYOF NFE2L2 LOC112694756 SAMD9 POTEF NRP1 TRPC4AP DPYD MECOM ZC3H11A TNS3 CCDC68 ACTR2
CANX PCNX1 ZC3H12C FRMD5 SPRED1 PARD3 MORF4L2 UBR5 STAT1 ARID5B GMDS ARF1 RALY SEC22A KLF7 INSIG1 BRAF ZEB2 VMP1 NAV3 CACNB4 AHR HDLBP MAP1B ARID4B

Gene set: Furosemide_NCI-H1792
Furosemide perturbation in NCI-H1792 cell line (Tahoe Therapeutics)
